# LJP005 MCF7 24H-NVP-BEZ235-10

Organism: Homo sapiens
Source: Enrichr library LINCS L1000 Chem Pert
Set type: genes differentially expressed after treatment with a drug or compound
Resource: https://clue.io/

Up-regulated or higher (135):
ABCC3, AMIGO2, ANKRA2, ANXA4, ARHGEF3, ATF4, ATP5MC2, BAG6, BNIP3L, BTG1, CALCOCO1, CAMK2N1, CAMLG, CCNB1IP1, CCNG2, CCNI, CD200, CD44, CDIPT, CDK12, CDK19, CDK5RAP3, CREBL2, CTSA, DDIT3,
DEPTOR, DNAJC12, EFNA1, EIF2D, EIF3D, EIF3H, EIF3L, EIF4A2, EIF4B, EPS8, ERBB3, FAXDC2, FOXO4, FXR1, GBP2, GCC2, GDF15, GOLGA8A, GOLGA8B, GPNMB, GRB7, GRN, GSDMB, H1-0, H1-2,
H2AC25, H2AC6, H2AC8, H2BC5, HBP1, HES1, HLA-E, HMOX1, HSD17B11, HSPA2, ICA1, IFT20, IGBP1, INPP4B, IRS2, KDM3A, KIZ, KLHL24, LETMD1, LOC728855, MAFF, MARCHF6, MARCHF8, MARCKSL1, MINDY1,
MT1F, MT1G, MT1H, MT1HL1, MT1X, MVP, MXI1, N4BP2L1, NDRG1, NOP53, NSA2, NT5E, NUPR1, PAN2, PAWR, PCBP2, PCGF2, PCMTD2, PDK4, PGAP3, PHF1, PIK3CA, PIK3IP1, PLIN2, PNRC1,
POLR1D, QPCT, R3HDM2, RALGDS, RAP1GAP, RB1CC1, RGS10, RNMT, RPL22, RPL31, RPL4, RPS14P3, RRAGD, SAT1, SH3YL1, SINHCAF, SLC35E2B, SNHG32, SOCS2, SOX4, SPATA20, ST6GALNAC2, SYF2, TNFSF10, TOMM20,
TPP1, TSC22D3, TXNIP, UBE2B, VAT1, WDR45, XIST, YPEL5, ZNF277, ZNF91

Down-regulated or lower (109):
- ABCD3 (ATP binding cassette subfamily D member 3)
- ACAT2 (acetyl-CoA acetyltransferase 2)
- ACOT7 (acyl-CoA thioesterase 7)
- AK1 (adenylate kinase 1)
- ALDOC (aldolase, fructose-bisphosphate C)
- ATAD2 (ATPase family AAA domain containing 2)
- AUTS2 (activator of transcription and developmental regulator AUTS2)
- BRCA1 (BRCA1 DNA repair associated)
- BTG3 (BTG anti-proliferation factor 3)
- C1orf116 (chromosome 1 open reading frame 116)
- CCNA2 (cyclin A2)
- CCNE2 (cyclin E2)
- CDC25A (cell division cycle 25A)
- CDC42 (cell division cycle 42)
- CDC6 (cell division cycle 6)
- CENPN (centromere protein N)
- CFH (complement factor H)
- CHORDC1 (cysteine and histidine rich domain containing 1)
- CLU (clusterin)
- COL5A1 (collagen type V alpha 1 chain)
- CSE1L (chromosome segregation 1 like)
- CTPS1 (CTP synthase 1)
- DCXR (dicarbonyl and L-xylulose reductase)
- DDX3Y (DEAD-box helicase 3 Y-linked)
- DNAJA1 (DnaJ heat shock protein family (Hsp40) member A1)
- DONSON (DNA replication fork stabilization factor DONSON)
- DTL (denticleless E3 ubiquitin protein ligase adapter)
- EBP (EBP cholestenol delta-isomerase)
- ELAVL1 (ELAV like RNA binding protein 1)
- FABP5 (fatty acid binding protein 5)
- FAH (fumarylacetoacetate hydrolase)
- FASN (fatty acid synthase)
- FEN1 (flap structure-specific endonuclease 1)
- FLRT2 (fibronectin leucine rich transmembrane protein 2)
- GALE (UDP-galactose-4-epimerase)
- GGH (gamma-glutamyl hydrolase)
- GINS1 (GINS complex subunit 1)
- GINS2 (GINS complex subunit 2)
- GLIPR1 (GLI pathogenesis related 1)
- GRWD1 (glutamate rich WD repeat containing 1)
- HAT1 (histone acetyltransferase 1)
- HNRNPM (heterogeneous nuclear ribonucleoprotein M)
- HSPA14 (heat shock protein family A (Hsp70) member 14)
- HSPB8 (heat shock protein family B (small) member 8)
- IMPA2 (inositol monophosphatase 2)
- LMNB1 (lamin B1)
- LMNB2 (lamin B2)
- LTF (lactotransferrin)
- MAK16 (MAK16 homolog)
- MCAM (melanoma cell adhesion molecule)
- MCM10 (minichromosome maintenance 10 replication initiation factor)
- MCM2 (minichromosome maintenance complex component 2)
- MCM3 (minichromosome maintenance complex component 3)
- MCM4 (minichromosome maintenance complex component 4)
- MCM5 (minichromosome maintenance complex component 5)
- MCM6 (minichromosome maintenance complex component 6)
- MELK (maternal embryonic leucine zipper kinase)
- MRTO4 (MRT4 homolog, ribosome maturation factor)
- MYBL2 (MYB proto-oncogene like 2)
- NAA15 (N-alpha-acetyltransferase 15, NatA auxiliary subunit)
- NAV3 (neuron navigator 3)
- NEFH (neurofilament heavy chain)
- NME1 (NME/NM23 nucleoside diphosphate kinase 1)
- NSF (N-ethylmaleimide sensitive factor, vesicle fusing ATPase)
- ODC1 (ornithine decarboxylase 1)
- OLFM1 (olfactomedin 1)
- PBK (PDZ binding kinase)
- PCLAF (PCNA clamp associated factor)
- PCNA (proliferating cell nuclear antigen)
- PGC (progastricsin)
- PHGDH (phosphoglycerate dehydrogenase)
- PITX1 (paired like homeodomain 1)
- PNP (purine nucleoside phosphorylase)
- POLA2 (DNA polymerase alpha 2, accessory subunit)
- POLE2 (DNA polymerase epsilon 2, accessory subunit)
- POLR3K (RNA polymerase III subunit K)
- PPIF (peptidylprolyl isomerase F)
- PRMT1 (protein arginine methyltransferase 1)
- PSMD1 (proteasome 26S subunit, non-ATPase 1)
- RAD51 (RAD51 recombinase)
- RANBP1 (RAN binding protein 1)
- RFC2 (replication factor C subunit 2)
- RFC3 (replication factor C subunit 3)
- RRM1 (ribonucleotide reductase catalytic subunit M1)
- RRM2 (ribonucleotide reductase regulatory subunit M2)
- SDC2 (syndecan 2)
- SDF2L1 (stromal cell derived factor 2 like 1)
- SFN (stratifin)
- SHCBP1 (SHC binding and spindle associated 1)
- SKP2 (S-phase kinase associated protein 2)
- SLC7A5 (solute carrier family 7 member 5)
- SMCO4 (single-pass membrane protein with coiled-coil domains 4)
- SNRNP25 (small nuclear ribonucleoprotein U11/U12 subunit 25)
- SRM (spermidine synthase)
- SUCLA2 (succinate-CoA ligase ADP-forming subunit beta)
- SUV39H1 (SUV39H1 histone lysine methyltransferase)
- TIMELESS (timeless circadian regulator)
- TK1 (thymidine kinase 1)
- TMEM47 (transmembrane protein 47)
- TRA2B (transformer 2 beta homolog)
- TRIP13 (thyroid hormone receptor interactor 13)
- TSPYL5 (TSPY like 5)
- TUBA4A (tubulin alpha 4a)
- TUBB6 (tubulin beta 6 class V)
- TUBG1 (tubulin gamma 1)
- TYMS (thymidylate synthetase)
- UCHL3 (ubiquitin C-terminal hydrolase L3)
- VRK1 (VRK serine/threonine kinase 1)
- ZWINT (ZW10 interacting kinetochore protein)
